# MCF7 TIE2 KINASE INHIBITOR 10NM 24H

Organism: Homo sapiens
Source: Enrichr library Sciplex Drug Perturbation Signatures 2025
Set type: genes differentially expressed after treatment with a drug or compound
Resource: https://jaspar.elixir.no/

Up-regulated or higher (498):
CALR, VKORC1L1, METRN, FAM120A, ZNF708, MYO5C, RAP1GDS1, GSE1, MUC1, TIAM1, H2AZ1, MYCBP2, SGCG, DSTN, XBP1, CDC42BPB, HOMER2, RERE, ZNF217, RBL2, TOB1, TCF7L2, NONO, TTF2, SPTSSB,
SMG6, CCM2, R3HDM1, YWHAG, APPL2, AGTPBP1, BICD1, SET, RPL23, CCDC170, DESI2, TTLL10, GPATCH2L, ADAR, GABPB2, PRAG1, FANCL, BARD1, TBC1D16, GTF3C2, NDUFB7, CPA6, PSMD2, GAN, MOSMO,
PREX1, SBNO1, TPR, KRT19, TTK, UBE2E2, GNAQ, SDF4, CHD8, CEP350, METRNL, TMSB10, DPP7, HNRNPUL1, FAM222B, KDELR1, ADNP, ATP2A3, NQO1, MYOF, RPS4X, FARP1, SUGP2, DCAF7, KATNIP,
CELSR2, GTF2H3, RPLP1, CAPNS1, ANKRD17, CUX1, HMG20B, NHERF1, FXYD3, DOP1B, CALCR, HSP90AA1, USP36, ASPM, RNF115, GPHRA, RABGAP1L, MAP4K3, R3HCC1L, ZNRF1, ATP6V1A, PRLR, SLC7A2, WWC1, NUP153,
RPS5, MCM7, UST, RAB22A, LARGE1, MAVS, DUSP4, PSMD7, PTMS, BPTF, FRAS1, DNMBP, YWHAB, MARCHF6, BMPR2, BSG, APBB2, OGA, SEPHS2, USP48, TMEM97, KRT18, RPS15A, XPO1, FAM217B,
RPL28, LMAN2, MBD5, CCDC47, ARF1, SNX4, DARS1, TTC3, FLNB, LARP4, CERS2, STIL, KIF5B, HDLBP, MCCC2, EEF1D, PPP1CA, GPRC5A, ENTREP1, CTNND2, DHX29, OPA3, UBL4A, HIVEP3, PIK3R1,
FHIP1A, UBR3, NAA25, MED13, PPP1R7, PHYKPL, BTAF1, RPS7, TPI1, INO80D, ATXN1, XIAP, MGAT5, UPF2, RPS14, SCARB2, KDM4B, LAMP2, TMEM44, RACGAP1, FAF1, SIPA1L2, UBE2R2, TUBA1B, DAG1,
DCAF10, DTNA, ADAMTS19, RPL12, CSDE1, HRNR, ARSG, SLC25A24, KDM4C, NOS1AP, CSNK1G1, EPG5, OLA1, AGPAT3, RAP1A, ATXN2, EP400, MED12, CELF1, CA4, EP300, SLC44A1, MECOM, ANKRD50, CNOT10,
CCT4, RGS6, ARF3, POGZ, RHOBTB3, TBX2, BCAS2, SETD5, HYOU1, MON2, BBX, RPL15, CCND1, CST3, NARS2, SEM1, METAP2, MAP3K5, RET, RPL13A, GOLPH3, CEP170, EIF5, CAP1, TRIR,
SEMA3C, BSPRY, NFATC3, WDR43, ARFGEF3, HMCN1, BRCA2, BTBD9, VANGL1, JPT1, MYO9A, WDR1, RMND5B, CHKA, ZNF789, VPS13D, RPN2, SPAG9, PARD6B, LMX1B, RPS18, GNAS, PCDHB16, CIB1, RAD23A,
CAMKK2, LRPAP1, EEIG1, TANC2, NMRAL1, LYPD6, TMBIM6, PLD3, WWP1, EIF2S3, FOXO3, SORT1, BRWD1, RPS12, RPL10A, LIMS1, SLC6A14, CMBL, TASOR2, LRIF1, PER3, GPR157, PGPEP1, NAAA, MBTPS1,
ZC3H7A, MAP4, LOC102724023, ELAPOR1, LOC112694756, RPSA, RPL35A, CDH18, NEO1, P4HB, PROC, TRIM37, AHCYL1, TPD52L1, SLC16A6, RPS8, ATP9A, RIOK3, STK38, RPS21, F11R, TRIM56, IRAK1, AAK1, SHTN1,
ZNF138, SYT1, NEMF, UBE2H, SNRPD3, APOOL, ELL, PSMB5, ZNF800, ENPP1, RPL32, JMJD1C, CDKAL1, ODR4, MAU2, TUSC3, HOOK3, EIF2B3, DAND5, IMMP2L, TRMT61B, RALGAPA2, NCOA4, RPL39, PI4KA,
API5, ERICH1, BDP1, TBC1D5, CCNY, CLSTN2, RPL29, RPS29, MAST4, RPL19, TUBB4B, HECTD4, HS3ST3A1, VPS72, SIPA1L3, SNX29, PAK4, ANK3, GANAB, DNAJC6, ATF7IP, AGR2, RUFY1, HECTD1, ANKRD11,
RBM6, BASP1, DYNLL2, UBE2J2, SLC33A1, PPP1R13B, PLIN4, DNAH14, YY1, SCAI, HIPK3, TAPBP, FZR1, RBBP5, GGPS1, IGFBP5, VEZT, IRF2BPL, TMEM170A, ATG7, PANK3, SLC25A5, PRRC2C, GABPB1, LSM14A,
HM13, RAB5A, PIGU, BAZ1B, RAB6A, ECE1, COX7C, TET3, MUCL1, HECW2, AHDC1, NRG3, CDC25C, USP32, ARHGDIA, CADM1, AMBRA1, MAGI3, RAB3GAP1, MICALL2, RNF10, DIAPH1, DOCK5, MACO1, FCHSD2,
MYO1D, CNKSR3, RDX, ZNF254, CHLSN, CALM1, SMYD3, RPS19, TNRC18, SMC4, PIP5K1A, CTTNBP2NL, SPRED2, PSMC3, MCC, FAM219A, MIA3, SYNE2, TAF11, BABAM2, CCT5, METTL9, SEPTIN9, SMARCD2, HLCS,
SLC39A11, ESR1, TMEM64, RPS2, NFATC2, NR2F2, ZZEF1, HIF1A, LPP, PARD3, NDC1, PARP1, CTNND1, MFSD12, BCAS1, SF3A3, CENPX, SUSD6, BRK1, GATAD1, REPS1, SYTL2, SASH1, GAPVD1, RACK1,
SBF2, AKAP9, ICMT, PHGDH, UTRN, ZCCHC7, DOCK1, NKAP, SLC43A2, DOCK7, BMPR1A, RPS17, MACC1, PBX3, NRCAM, RABGEF1, ACBD3, ARTN, ABHD2, ARRDC1, HIBCH, RPS3, ATRX, SLX4IP, PIBF1,
MIB1, FOXP1, BCAS3, DLG5, CNOT1, PREPL, HNRNPU, ZKSCAN1, DNAJC13, ST8SIA4, PTMA, AP2M1, FTH1, POLA2, CHCHD3, ZIC1, KCNK6, APLP2, ATP11B, CDC27, GSTK1, APTX, ASH1L

Down-regulated or lower (500):
ABAT, ABHD12, ABL1, ABR, ACBD6, ACSL3, ACSS2, ACTN4, ACVR1, ADAM10, ADCY9, ADGRG6, ADIPOR2, AFF4, AGAP1, AK1, AKAP13, ANKIB1, ANKS1B, ANO10, ANO6, ANXA4, APOLD1, AREG, ARHGAP11B,
ARHGAP32, ARHGEF12, ARL15, ARL6IP1, ARL8B, ASCC3, ATG14, ATOSA, ATP11A, ATP1B3, ATP5MJ, ATRNL1, ATXN7, B4GALT1, BAG3, BAZ2A, BCL2, BICDL1, BMP7, BRD4, BRIP1, BTBD2, BTRC, CADPS2, CAMKMT,
CARHSP1, CARMIL1, CASZ1, CAV1, CBFB, CBL, CBX3, CCDC148, CCS, CCSER1, CDH15, CDYL, CERS4, CHEK2, CHIC2, CLIC4, CLNS1A, CNOT6L, COBLL1, COP1, COPB1, COPB2, COPE, CPE, CPEB2,
CPSF3, CPSF7, CRTC3, CRYBG1, CSE1L, CSNK1A1, CSPP1, CTBP2, CTNNA3, CTPS2, CXXC5, CYFIP1, CYP1B1, CYRIB, DAAM1, DCPH1, DDTL, DDX56, DENND1B, DHCR7, DHX32, DHX9, DLC1, DLGAP5, DNAJC1,
DNASE1L1, DNASE2, DOCK9, DPP8, DSCAM, DSPP, DST, DYM, DYNC1LI1, ECPAS, EEA1, EIF3D, ELOB, ELOF1, ELP2, EMCN, EMP2, ENO1, EPB41L5, EPHA4, ERP44, EVL, EXD3, EXOC2, EXT1,
FAM13B, FANCI, FAXDC2, FBXL17, FDFT1, FDPS, FMN1, GALNT3, GATA3, GFPT1, GFRA1, GLG1, GMCL1, GNA14, GNGT1, GON4L, GPATCH8, GPBP1, GREB1, GTF2IRD1, H3-3B, HADHA, HDAC2, HDAC8, HELZ2,
HERC4, HERPUD2, HEXA, HIP1, HIPK2, HMGN1, HNRNPA2B1, HNRNPC, HS6ST3, HSF1, HSPA9, HSPB1, HUWE1, IDH2, IDI1, IFI27, IGF1R, ILKAP, IMMT, INPP4B, INTS2, INTS6, IPPK, IQANK1, IQCN,
JAK1, JMY, KARS1, KAT6B, KATNBL1, KDM2B, KHDRBS1, KIAA0586, KIF23, KLHL20, KLHL22, KPNA3, KRT8, LAMP1, LAPTM4A, LATS1, LDLR, LDLRAD3, LGALS12, LGALS3, LIMK2, LIN7A, LITAF, LLGL2, LMBR1,
LMNA, LOXL2, LRBA, LRCH3, LRP1B, LRPPRC, LRRFIP2, LRSAM1, LUC7L, LYPLA1, MACROD2, MALRD1, MAML3, MAN2A1, MAP3K1, MAP3K14, MAP3K7, MAP4K4, MAP4K5, MAP7, MAPK1IP1L, MAPK6, MAST2, MBTD1, MDN1,
MED13L, MEF2A, MFSD11, MIDEAS, MKI67, MLLT3, MMAB, MORF4L1, MPP2, MPP7, MRPL13, MRTFB, MSI2, MTCL2, MUSK, MYO15B, MZT2B, NAV1, NCAPD2, NCOA3, NDC80, NEBL, NELFB, NFE2L2, NFIB,
NINL, NOP58, NPAS3, NPM1, NPNT, NRDC, NRF1, NRIP1, NRP1, NSD1, NSMCE2, NT5C2, NUDC, NUDCD3, NUFIP2, NUP205, NUP98, OGT, OSGIN2, PACS1, PACS2, PAFAH1B1, PALLD, PARD3B, PARN,
PARP6, PAWR, PCDH7, PEBP1, PGP, PHIP, PIP4K2A, PITPNC1, PKM, PKP4, PLCB1, PLEC, PLXDC2, PLXNA4, PNN, PPM1A, PPM1B, PPME1, PPP2R3C, PPP2R5E, PPP3CA, PPP6R2, PRICKLE2, PRKAG1, PRKAG2,
PRKAR1B, PRKCA, PRKCE, PRKDC, PRPF40A, PRRC2B, PSEN1, PSMB2, PSMC5, PTK2, PTPN11, PTPN12, PTPRJ, PTPRK, PTPRS, PTRH2, PTTG1IP, QKI, RAB11FIP1, RAD51B, RANBP17, RASSF8, RBBP7, RBM14-RBM4, RCOR1,
RFX7, RGS3, RHOC, RIPOR3, RLF, RMDN1, RMND1, RMND5A, RNASEH1, RNF111, RNF213, RNF24, RNGTT, RPL26, RPL36A, RPN1, RPRD2, RPS11, RPS24, RPS6KB1, RPTOR, RTF2, RUNX1, RYK, S100A10,
SAMD8, SCAF8, SCARB1, SCD, SDK1, SEC11A, SEC31A, SELENOI, SENP6, SEPTIN10, SERINC5, SERPINA2, SETD1B, SETX, SFPQ, SH3BGRL, SH3BP5, SHISA9, SHLD2, SIL1, SIN3A, SIPA1L1, SLA2, SLC19A2, SLC1A5,
SLC24A3, SLC25A43, SLC30A9, SLC35F5, SLC37A1, SLC38A1, SLC38A2, SLC39A6, SLC6A4, SMG5, SMIM14, SNRNP40, SNX14, SPICE1, SPPL3, SPTAN1, SQSTM1, SRGAP1, SRSF10, SRSF4, STAM2, STAT1, STIM1, STK39, STOM,
SULF2, SULT2B1, SUPT16H, SVIL, TACC1, TAF2, TALDO1, TBC1D17, TBC1D32, TBL1XR1, TCF12, TENM3, TET2, TFDP2, TFF1, TFRC, THADA, THOC2, THOC7, THSD4, TIMP3, TJP1, TJP3, TLK2, TM2D1,
TMCC1, TMEM131L, TMEM150C, TMEM164, TMEM214, TMEM248, TMOD3, TMPRSS4, TNPO3, TOP1, TPD52, TPM1, TPM3, TRA2A, TRAM2, TRERF1, TRIO, TRIQK, TRPS1, TUBB, TUBD1, TULP3, TXN2, UBA2, UBA6,
UBALD1, UBE2B, UBE2V2, UBE2Z, UBTD2, UNC13B, UPF1, USP25, USP53, USP6NL, UTP20, VAPB, VCL, VDAC2, VMP1, VPS13A, VPS35L, VPS54, VSIG10, WAC, WAPL, WASHC5, WASL, WBP4, WDFY2,
WDFY3, WDR47, WDR59, WDR73, WWOX, XPO4, XRCC5, XRCC6, YAP1, YARS1, YIPF2, YIPF6, YWHAE, YWHAZ, ZDHHC7, ZHX2, ZMYM5, ZNF407, ZNF516, ZNF652, ZNF75D, ZNFX1, ZNRF2, ZRANB1, ZXDC
